Organism: Homo sapiens
Source: Harmonizome dataset Tahoe Therapeutics Tahoe 100M Perturbation Atlas
Set type: drug perturbation
Association: gene-drug perturbation associations by differential expression of gene following drug perturbation
Measurement: gene expression by RNA-seq

Increased expression (100):
ITGA2, HSP90AB1, PABPC1, LMO7, IGF2BP2, SQSTM1, SVIL, ACTG1, RPS8, HERC4, GULP1, INPP4B, HSP90AA1, TPM4, NPM1, ZSWIM6, SAMD4A, CD44, MYO5B, MACF1, MYO6, BACE2, RACK1, RAB11FIP1, ABTB2,
AGAP1, HMGA1, HIVEP2, RPS12, INTS6, FN1, EGFR, AKAP13, NAV2, ARHGAP5, ADAMTS9, HDAC9, RPL23, DSPP, ARHGEF3, PCBP2, GBE1, SH3KBP1, LOC102724023, JARID2, LRRFIP1, POTEF, LPP, HNRNPA1, RPS6,
SNX9, YWHAZ, SYT14, PPP1R15A, ERC2, TJP1, ARHGEF28, MAP4K4, RICTOR, TXNIP, RPS3, HMGA2, MAST4, LAMC2, KTN1, FMNL2, RPS13, MYO1E, N4BP2L2, FAM107B, DOCK9, PATJ, AKAP12, KDM2A, RPS17,
DNAJC5, RAB7A, MBOAT2, CANX, RPS19, KLF6, SMAD3, EEF1A1, CD59, RPL12, SOX9, RPL18, ERBIN, AHNAK, EIF2AK2, LAMB3, RPL10A, ENO1, KRT7, SOX4, FNIP1, PITPNC1, FUT8, PSEN1, EEF2

Decreased expression (100):
GAPDH MUC4 PTMA LAMA4 MKI67 TSC22D2 PHLDB2 ANLN SMC4 GPRC5A DIAPH3 PLAT HLA-B NRIP1 IL1RAP TNFRSF21 DLG1 EPS8 TOP2A VCL TM4SF1 OSBPL3 HIF1A KRT17 HSPA5
ECT2 B4GALT5 HLA-C GOLGA4 CCNL1 WWC1 THBS1 OSMR CD2AP TGM2 OGA TRA2B LY6E NFIB WSB1 STK24 KDM3A RBM39 MIS18BP1 ITGB1 EFNA5 WARS1 SREK1 NCOA7 NAMPT
DSCAM NF1 PIK3C2A ANKRD10 SHROOM3 DLC1 CTNND1 PTP4A2 LDHA RAD21 SENP5 EHF RBM25 H3-3B CENPF RTN4 TXNRD1 MARCHF6 ADGRG6 H1-0 MAL2 NUCKS1 FCHSD2 TOP1 TMEM123
C6orf132 C3 RPL35A NT5C2 TMSB10 EGR1 MAP3K2 SMURF2 SETD5 EIF1 SPAG9 TNFAIP2 CENPE BCL2L1 WDR45B RLF TM9SF3 SUCO CDC27 LCORL ITGAV HSP90B1 RNF19A MAPK8 CMTM7

Set: ULK-101_Panc 03.27
ULK-101 perturbation in Panc 03.27 cell line (Tahoe Therapeutics)
